Organism: Homo sapiens
Source: Enrichr library RummaGEO DrugPerturbations 2025
Set type: genes differentially expressed after treatment with a drug or compound
Resource: https://rummageo.com/

Up-regulated or higher (535):
GOLGA6L4, BLTP1, MTMR11, RNF144B, INHBE, IL34, H3-4, FTCDNL1, FZD2, CYP4A11, CCNP, ITGB6, CALD1, RPS23, PCYT1A, UPK3B, SEPTIN8, FAM81B, STARD5, ZNF773, CTSF, UNC13D, HLCS, CFAP418, TGFB1I1,
TMEM130, GPR108, JDP2, NAALADL2, TMEM234, RNF103-CHMP3, PYCR1, CCDC121, FBXO39, PLCB4, NKAIN4, SAR1A, EIF4EBP1, ST6GALNAC3, NKIRAS2, PWWP3A, DDR2, ATF3, MEGF8, IFT172, DUSP14, HPCA, GPR179, OTUD1, TNFSF18,
KMT2B, ZNF396, THBS3, CPLANE1, FBXO25, KCNH7, OAS3, ADGRG2, PRR23A, PLXNA1, TMEM134, SLC25A23, SESN2, PAX5, KCNJ14, S100A4, SDF2, AVIL, ASB16, TPBG, MUC20, TKTL1, PODN, TIAM2, PRSS23,
TMPRSS4, C1R, BFSP1, PARD3B, P2RX6, MTCL1, RPS12, DKK3, SGPL1, CARD9, LILRB5, CPNE7, SNN, DUSP16, HEPACAM2, CALCOCO1, ADAR, NAGK, SPAG8, DDIT4, MAGEA9B, TAS2R38, ZNF566, CLDN9, CUL9,
STOML1, H4C15, HDDC2, RAB19, NBEA, KIF13A, CEBPG, TCF7L1, POLN, CPNE4, SLC39A14, ASCL1, CCDC90B, FLNA, DUS1L, EFCAB6, INPP5B, PEDS1, MSTN, STAT1, THAP8, NPRL2, GABRA3, ZSCAN25, CLEC2D,
CCDC159, N4BP1, POU6F1, RASGRF2, TTLL1, PLEKHM2, TRAM2, SPDYE10, PLSCR1, DDX42, S100A6, AGO4, WNT10A, AMER1, KIAA1614, POTEG, WBP1, CHMP2A, CPE, WWC2, TDO2, COMMD6, DDAH2, TUFT1, MTSS2,
GVQW3, KCNT2, RHBDD1, RAPH1, GTPBP2, N4BP2, IQCE, FRK, CTLA4, DIO2, MBIP, TUBE1, GTF2IRD2B, DISP2, RAB11FIP1, CXCL10, HHAT, ZDBF2, LARS1, TCP11L1, CCDC80, ACTMAP, SHLD2, GARS1, TCEA2,
LYST, BACE2, AMIGO2, SOWAHD, DOCK11, TRAPPC6A, ACACA, LPP, NFYB, CRYAB, STC2, PABPC1L, MYH9, TBCK, CCDC148, SDC2, FZR1, NDST1, CPQ, OR2L13, BMP1, SLC1A5, CYTL1, NLRP4, SLC48A1,
CLEC18C, GFAP, FRS3, MARS1, FAM234A, EEIG2, PLXND1, MARCHF8, ELMOD3, AOC3, FAM193B, ARRDC4, NPY4R2, OAS1, ANKS3, ZBTB22, CELSR1, R3HDM2, TM6SF1, COL8A1, COL1A1, IDUA, BLTP3A, FLRT1, ARMC12,
FGF14, PFKFB2, FAM13B, HIVEP1, SH3RF2, MYL5, P4HA2, TEFM, BCR, SLC10A3, TSPYL4, TNFSF10, CCDC78, WTIP, ATF6B, LHPP, ADAMTS14, RAB11FIP2, DCP1B, GNG5B, EPHX1, RETREG2, ZNF518A, STK25, MCRIP1,
GJB4, EGFR, ZNF251, C1D, DVL3, IFI27, DMXL1, PRX, TRIM16, TMEM254, CHAD, SNX18, MECP2, TCEAL4, ZNF541, LAYN, TCTN1, ZNF319, EDN1, RNF217, DUSP8, MGARP, CCDC9B, MAP7D3, PLK2,
GPR35, ABCA2, ZNF862, LZTS3, ANAPC16, PSAT1, DNAL4, AMOTL2, GSX2, TNFRSF10C, SUPT6H, RIN3, SIAE, BRPF3, GJD3, GALNT10, PLXNB2, C22orf23, OR4F17, ATP6AP1, MYO18A, IFIH1, LURAP1L, NECTIN3, PSORS1C1,
TAPBP, KCNJ3, ADM2, TPM1, TNS3, DOCK1, SPIN3, RHOBTB1, PINK1, MTR, CDH23, TLR3, DMPK, MZF1, OSR1, CNPPD1, SLC37A3, TAGLN, NPIPB4, TLN2, SLFN14, PDE6A, ZMYM4, SERAC1, LZTR1,
ADGRA2, MAN2B2, ZFAND2B, ZNF768, UROS, SLC45A2, ID4, SOST, COL1A2, MYL6, KAT14, CLDN1, LRRC75A, CYP2A6, LPA, C5AR1, ZNF713, CDKN1B, SHROOM3, ANK2, VEGFA, RIC1, TMUB2, LONP1, IQCJ-SCHIP1,
CRACR2B, RNF41, ATOH8, DKK1, LMO4, ARID1B, ALDH3B1, ZBTB5, TRIM55, CHAC1, EDN2, CATSPERG, PAPPA2, ZNF608, THRB, TRANK1, MBTPS1, FOXS1, BRAF, EXOC7, EIF2AK2, IGF2BP1, PLCE1, ZEB2, GFRA1,
GARNL3, ZFP62, INPP5K, PRAG1, PILRB, DPY19L3, MX2, DSC3, OBSL1, MEIS3, MRC2, MYOC, GSG1L, PLA2G4F, MTHFD1L, DNAH12, CNPY4, MID2, TBC1D9B, SHLD1, CYTH3, TAPBPL, DZIP3, MARCKS, GDAP1L1,
EPS8L2, CUEDC1, RTL6, CELF2, EFEMP1, GPNMB, NMNAT2, GPRASP1, NAP1L1, GABRG1, RPS6KA2, TXK, TCEAL1, LGALS9, RNF19A, KRABD5, PRICKLE1, KDM1B, CSTA, SDC3, DDX19B, R3HCC1, FAM204A, FTL, SNF8,
FBXW10B, GCNA, ZP3, RGS7, CCN3, DIS3L, TBC1D9, ZNF345, PHLDB1, CREG1, WDR11, SORBS2, GLIS2, SLC38A4, CD151, GPT2, NPIPB7, FSCN2, CASC3, OR5H14, RANBP17, KRTCAP2, PODXL, SCML4, H6PD,
TEX29, BEST1, TPT1, MYLK4, DENND6B, IL27RA, FSHR, FKBP9, GBP1, DOK7, INTU, RAB32, YJEFN3, XPOT, MTHFD2, BORCS7, BMPR2, COMMD2, ATF4, NTN5, FGF7, OR11L1, CHCHD6, FOXN3, MMP2,
PTPN13, COXFA4L2, PLCD3, TAGAP, PEAK1, CSAG2, METAP1D, FGF13, FBXW4, CDK5RAP3, ERAP1, SMIM29, EIF2S3, SLC7A1, TGFB2, DCX, ZRANB1, C5orf46, JPH2, ARK2N, PCTP, GALM, SHARPIN, CEBPB, PPIC,
AGA, FIZ1, NHLRC3, FGF21, GDF6, ZFHX3, ECH1, DTX4, SLC15A2, POLDIP2, SRD5A1, MFSD1, CCT6B, CLIP3, TXNIP, TTC34, MED24, RASAL1, CCDC57, ADAM21, NUPR1, AJUBA, TMCO4, UBE2D4, NPRL3,
MAP1LC3C, DRD5, ASNS, ZNF623, LOXL4, MOV10L1, PTPN21, HEXIM2, NQO1, ARHGEF17

Down-regulated or lower (612):
MAFF, SLC6A6, HPCAL1, FAM24B, TRIML2, PRADC1, SOAT1, SMTN, IER2, FBXO33, PRRC1, RELL2, GALK2, LSM2, CACUL1, MYCBP, ANKRD42, EPG5, GK5, PLPP6, C6orf136, BAG3, NDUFB2, WTAP, MESP2,
UBE2N, TOP1, SPRYD3, POLR1H, MDM2, UTP18, MYPN, C2orf69, MAPK6, PLEKHG4B, PXDN, GALC, TULP3, FAM3C, GRIK1, ADIPOR2, DCBLD2, AGPAT4, KCNU1, PTPRN2, ARPC3, GRPEL1, CCNH, ANGPTL3, OLFML2B,
PAFAH1B2, FASN, CELF1, COLEC12, MNT, KDSR, TMCC3, TOMM34, CLTC, SLX1B, MREG, ALG5, TRPM3, IPPK, NAAA, PLS1, TMEM154, TIPE1, ABHD17C, PKIA, FXR2, LARP4, SELENOT, PTGES3, GSKIP,
GABRR2, S1PR3, SS18L2, CCNYL1, TFG, CSTF3, OSTM1, TNFRSF10A, ZCCHC4, GPR3, SLC25A32, CDCA4, CRLF3, LRRC8C, PPP1R7, KIAA1755, FGF5, PHF13, ZNF398, SLC25A35, MCTP2, CSTF1, OSMR, MAP3K3, ATP8B2,
IL24, GRK5, TNFRSF10D, SIRPB1, MACO1, TMEM263, HSP90AA1, NR4A1, STC1, UBE3C, OAF, HSD11B2, FASTKD5, NDUFB8, KDM1A, DUSP6, HOXB6, MRPL23, SSH1, CNN3, LAMB3, PDZD2, GTF2B, PYGL, UBASH3B,
YARS2, CLPB, SYAP1, HMGA1, MYZAP, CHMP4B, TOE1, SERPINB7, PDHX, SBNO1, TMEM69, C11orf91, RNASE7, PCNP, MRPL47, RTEL1, UBE2V2, SMAP2, TBC1D24, LRP8, UIMC1, IL1R1, SELENOS, TOR1AIP2, GMEB2,
SRSF5, YRDC, SRP54, CTC1, PDIA5, HSPA4L, SEC23B, NPM1, GPR19, CHST7, NHERF2, TSC22D4, PLPBP, LYPD3, POLR3G, ZNF257, ZNF143, RSPRY1, ALG6, ZNF697, KIF3C, SIX4, TACR1, ZNF684, HDAC1,
GOT2, GIMAP5, FOXK1, PAXIP1, RCAN2, LPIN1, TOB1, CPEB4, OSTF1, TOR4A, EXOSC4, PARD6A, OSBPL3, PPP2R5C, EXTL3, GDF11, PELO, NPC1, FKBP14, PDIA4, BMAL2, ARID3B, RINT1, RASSF3, IL31RA,
PPP1R3B, LETM1, CIAO2A, EMC6, TAOK3, ZNF12, ELL, DAGLB, HAPSTR1, PRDX1, UBE2W, HIGD1A, SYTL3, PNRC2, C11orf24, ZNF622, ELOA, CYSRT1, RELT, UMAD1, BCL10, SNRPF, TAF4, CLCN2, HERC4,
PDE7B, RPTOR, KRT15, SPICE1, PUSL1, INO80C, CORO1A, DDX24, BCL3, MED31, DNTTIP2, CCNG1, SLC25A25, IDH3B, PPARGC1B, PIK3CB, CCT8, DNMBP, FAF2, SORD, INTS6, SLC35A2, PRXL2A, TIMM10B, ESD,
GALNT5, COPB2, SHOX2, SUCO, NCKAP5, MICB, LMBR1, TPD52, KICS2, REXO2, RBM28, LZTFL1, AHCY, VPS26C, ABHD6, IPO7, SLC2A12, SIRPG, CD58, NEDD4L, SCN1B, LSM10, ETV4, DPP9, DHX34,
CERK, ADGRE5, TRMT10C, NUDT22, PSMA3, GPATCH11, PCCA, MRPL16, SMAD3, GDPGP1, RBM27, UTP11, RNASEK, CAB39L, TSEN34, MAML3, APOO, ARTN, SELENOH, CDPF1, DDX39A, TAX1BP3, MFN1, TRIB2, ZNF614,
RAC2, TMEM70, ARRB2, COX14, CHCHD7, RAP1GAP2, SLC9A7, TASOR, BAG4, DMXL2, MMP1, ZNF385D, NPR2, DENND4A, LRRC8A, TSC22D1, ANO7, NRIP1, SH2D5, GPR176, STEAP1, LTF, ACYP1, ORMDL2, ANTXR2,
TGFB1, ARL2, PIP4P2, TMEM68, SDHAF2, VPS37B, MRPL15, SRRM1, TMOD1, NANP, TBCA, ARMC1, MARCKSL1, PRKAR2B, PET117, RGS2, RAP1B, ISL1, PREB, ESM1, SPRYD7, ABHD10, R3HCC1L, LGALS1, VSIG2,
F3, AP3M1, SGTA, HS3ST1, HMSD, ATP6V1H, ARL14, MAP2K4, LPCAT3, KLHL15, HMGN5, SSH2, RHPN2, PLAUR, SHPK, STX1A, LSM12, TMEM33, OVOL3, SLC39A7, HLA-E, AHSA1, FGFR4, WDR89, FDXACB1,
VDR, GLRX, C17orf58, SLC36A4, MPV17L2, SDHAF1, INSRR, MSN, MYADM, SELENOF, PRDX3, EEF2KMT, PCCB, MRM1, SLC19A2, VDAC3, SCD, ATP6V0B, GDAP2, FOS, ATG7, HSD17B12, PPP1R15A, SLC8A3, SRI,
SRSF9, CLTB, CYTH4, RAP2B, TMC7, LMAN1, PSMD11, SFXN1, SEC14L2, MIS18BP1, INSC, UBE3D, KISS1, SMNDC1, NR4A3, KREMEN2, FBXL16, CTNNB1, ECD, STAU1, RBM12, ECI2, ZFP37, ITGAX, BCL7A,
MVK, DNAJC5, PANK4, DCUN1D1, PLP2, SIRPD, PHKA1, SOCS3, TBPL1, NAA20, VEPH1, HSPA4, MRPS35, PIK3R3, CFAP298, WDR3, GRWD1, RAB7A, MYDGF, PLEKHG3, RDH11, MRPL40, MGLL, COX8A, SERTAD2,
TIGAR, DNAJA2, PLAT, PCDH10, TUBGCP4, SLC71A1, TSPAN5, NR4A2, TMED8, NPAT, SMIM44, TIMP1, CLCN6, KIF3B, PFKM, SPRED1, LYSMD3, YDJC, PANX1, FAM167A, C8orf44-SGK3, SZRD1, SNW1, SPAG9, MRPS6,
COPRS, PTRH2, PSPC1, CASP4, HAGH, C2CD2, ERG28, SLC25A19, NUDC, PPP1CC, CDC27, RAB38, ORAI1, PRDX2, DUSP5, MGAT5, TNFRSF11A, SPATS2, LHFPL2, TRMU, ZNF878, G2E3, TECR, SLAMF9, ACSL3,
NAA50, STRIP2, PRR13, LURAP1, EDEM1, JAGN1, RUMY3, MICA, NKIRAS1, CCNO, SPTY2D1, ACTR1A, SPRED3, CNIH2, RFK, SPCS3, TXNL4B, MRPL49, TMED2, CCNT1, CFAP161, TMEM102, NME1, POLR3E, G6PC3,
COPB1, RAB26, SYNJ2, CISD1, MCC, PITPNC1, STXBP3, GAPVD1, DHCR7, MUSK, ZBTB7A, MAPKBP1, MSANTD2, POC1B, SEMA5A, ABHD17B, PPTC7, PGF, TMEM41B, MSX1, MANF, POLR2H, NCEH1, TRAF4, BTG3,
USP32, AURKAIP1, MCTP1, BLTP3B, TM4SF19, PSMB3, POLR3F, CHMP2B, SVIP, SH2B3, ATG2A, ZNF439, MED26, STXBP1, CCDC32, BCAS4, NOP10, TCP1, ITCH, SOX9, HYKK, CMPK1, NACC1, EFHD2, C11orf98,
GMPR, GRB2, ALG10B, ADAMTS9, MMP12, CDCP1, HSPA8, NACC2, SLC20A1, KCNH8, COL17A1, DDX39B, MTFR1, PIM2, ZNF267, AP1M1, SPTSSA, WDR91, ATOSB, C6orf141, OPA3, STK24, ST3GAL4, HUS1B, CNEP1R1,
GCH1, ZDHHC13, LYRM2, EPOP, RLIM, CCBE1, MED21, FBXO22, TMEM158, ITGA2, RHPN1, NAA80

Set: GSE178267 2 V 0 VEMURAFENIB HUMAN
Study: GSE178267
